K562 AMG-900 100NM 24H
Homo sapiens, Enrichr library Sciplex Drug Perturbation Signatures 2025

Set type: genes differentially expressed after treatment with a drug or compound
Resource: https://jaspar.elixir.no/

Up-regulated or higher (499):
RAB10, MAP4K3, ZNF431, CENPP, SNX13, USO1, ATP13A3, NADK, CNOT10, ATP11B, E2F3, WDR43, GPAT3, GIGYF2, R3HDM2, TRAPPC6B, FBXL20, PHAF1, KATNBL1, ZMYM4, HNRNPA1, BTAF1, HAUS8, ATM, P4HA1,
NEK9, ZBTB20, UBE2L3, MRPL1, CPQ, NUP214, ATP6V1D, ECI1, VWDE, RNF216, MARCHF6, LRBA, TMEM50B, CMSS1, RPRD1A, FARS2, CHD1L, DHDDS, TRAPPC9, PPP1R12B, DCAF6, MKNK1, MCM6, NEK1, CHID1,
VPS13B, ASH1L, CNOT4, GALNT12, MICU2, SUMF1, FBXL12, FDFT1, MARCHF3, DPH6, TBC1D5, MEF2A, RNF138, UBE2Q2, CYRIB, RNF24, KIAA0232, PAAF1, TBL1XR1, FANCA, PARD3B, STRIP2, TP63, ZMYM2, CPEB4,
GOLGA4, MYO16, RNASE3, H2AC6, CHD7, FHIT, TYW1, MXD4, VTI1A, FAM13A, PITRM1, STXBP5, CDK5RAP2, NOL10, NSMCE2, KPNA3, VPS54, BABAM2, SELENOI, BRIP1, NUFIP2, DLG1, PFN1, PLS1, PTER,
NLRP1, MOSMO, FUBP3, CEP76, EXOC4, OLA1, GALNT15, SMIM8, CCDC6, KIF14, TRA2A, CTCF, MEF2C, MPG, CMC4, PPP6R3, MTG2, CPED1, TAOK3, CORO1C, CAPZA1, CCDC138, ATXN7L1, LPIN1, ARHGEF12,
TGFB1, OGA, EZH2, TFRC, MPDU1, NCAM2, DDX50, LARP4, PDE8A, RBPJ, RBMX, UBE2D3, APTX, PUS7, EIF4B, LIN52, MUSK, USP15, PHF12, NOP53, SCARB1, H2BC15, SLC25A37, INTS7, NCKAP1,
KCNQ5, MIPOL1, RAB27B, GLCCI1, ST3GAL2, CENPK, SGMS1, WEE1, ZNF791, PPP2R5A, PEX14, LARP4B, UBE2E1, MYLIP, ADGRB3, SOD2, UHMK1, ABCC4, ASCC1, SCAF8, THRB, CDC73, ARID2, TFB1M, CDK19,
POLR1A, CHKA, UBE2K, EIF3B, TMEM263, PPP6R2, ARHGAP11B, MAN1A1, NBAS, PSPC1, IARS1, SYNJ2, LNPK, NUP160, ZNF160, CSTF3, NMU, TLK1, ATG5, FAM222B, HIVEP1, PCBD2, EP400, LMAN1, ANKRD10,
SPTB, GMPR, UBR3, LEMD3, AFG1L, ETNK1, EPS15, NCOA6, NCOA1, FXYD5, ENOX2, PPP3CC, TNRC6B, RUNX1, GBE1, COP1, SKAP2, MYO1D, CCNY, CERS6, BAZ1A, SEC63, JAK2, MAP3K20, CHST2,
ABL1, RICTOR, SLMAP, ANKS1A, ABHD2, OSBP2, CYB561A3, SNX1, IQCB1, RNF217, RPS21, SYCP2L, SPIDR, UQCC1, GABRG3, NUP62, CPOX, SPATS2, RCC2, SCLT1, TAMM41, CKAP5, MRPL37, ELP3, ZNF644,
HBA1, DYRK1A, ANK1, SLC25A25, ABCC1, ABHD18, XPO1, PPP2R2A, CDIN1, VPS26C, BTBD1, CEP83, EIF2AK4, ADARB1, URB2, ZFPM2, SPG7, NAA25, CCDC12, MBNL1, KLF3, CELF1, BID, PEAK1, CA8,
PPP4R1, TFCP2, ACTR3, ATXN3, MYBL2, GFOD1, HMBOX1, PDLIM5, NSD2, CDKAL1, MARCHF7, RPS17, CSPP1, APOLD1, ZCCHC7, LMBR1, KIF4A, KAT2B, TBCK, TBL1X, ITGB1, MTF2, MACROH2A1, XRN1, SLCO2B1,
KATNIP, MYO9A, PTK2, SUSD1, PCSK6, EPC1, CD44, ARHGAP6, RPN2, IL10RB, KMT2C, TUSC3, ELF2, PIK3CA, SENP1, NPEPPS, RALA, TBCE, SMG7, STAU2, REV3L, IMMP2L, PHLPP1, ROBO2, MAU2,
LRIF1, MTFR1, EPC2, STK24, HBE1, TPX2, MICU1, AGPAT3, PHIP, SLC25A21, B3GALNT2, ZZEF1, ILKAP, ZNF207, PKP4, LRP5, PHTF2, NUP35, DCHS2, POLE, GTPBP4, EGF, PRKN, MAP4K5, ARID1B,
ZFAND6, YWHAG, CTNNA1, BRD4, CASS4, MAPKAP1, SLC44A5, SPPL3, CALN1, PDSS2, HS2ST1, MAP2K1, RHEB, ANKRD28, TAF1, SEPTIN6, RNASEH2A, CUX1, ADGRE2, ZNF451, ATP9B, PICALM, PCDH9, PDZD8, ACYP2,
ADD2, SERPINA2, HMGCS1, ZEB2, GCN1, RUFY2, IL6ST, FBXO11, NFATC3, RAPGEF1, ADIPOR2, PRELID2, RTL10, PRKCA, WWC2, CDH12, SLC24A4, NAA15, TMEM230, PPIL4, BIRC6, ELP4, CDK6, EDEM3, VKORC1L1,
POLK, ZNF609, LMAN2, SLC10A7, ARID4B, CNOT2, SPPL2A, TMEM116, PTH2R, COG6, ZSWIM5, TNRC6C, RHAG, USP20, MAML2, NCAPD3, NEMF, PMEPA1, TNIK, ZNF326, IQSEC1, DBF4, VGLL4, SLC30A6, GOLIM4,
PAN3, PPM1H, CR1L, CBFB, ZBTB35, ESRRB, POGZ, ERBIN, SPC25, RSRP1, SCD, ANAPC5, PDE7A, AGO1, PLA2G12A, CNST, PUM2, ERCC3, FLVCR1, SMG5, FBXL13, RUSC2, DCAF16, RBL1, LYN,
SPG11, AGPAT5, RAB11A, IQGAP2, CHD9, ARHGAP18, HSPA9, LRRC8B, SENP6, INSIG1, ATF7IP2, ADGRV1, HSPG2, ATG10, MBTD1, CENPF, CIAO2A, SAMTOR, KIF2A, KDM6A, NSUN6, EIF3H, REEP5, LGR4, ATG7,
UBR5, BCL2L1, LRP10, TRIM66, NFATC2IP, ERMAP, FAF1, ATP2C1, ST8SIA6, COX7A2, SLC25A40, CDK13, TMEM87B, PPP2R5C, TYW1B, PLD3, PHKB, TNPO3, TOP2A, PSMD5, RELN, VCL, NUSAP1, LEPROT

Down-regulated or lower (500):
AAGAB, AAK1, ABCA3, ACACA, ACBD3, ACO2, ACTN4, ADSS2, AFDN, AFF4, AGAP1, AGPAT4, AKIRIN1, ALG8, ANKRD11, ANKRD27, ANP32B, AOPEP, AP2S1, APRT, ARHGAP11A, ARHGAP21, ARID1A, ARID3A, ARL15,
ARRB1, ASH2L, ASPH, ASPM, ASXL1, ATF5, ATP2B1, ATP2B4, ATP5F1B, ATXN2, BAIAP2L1, BBX, BCAT1, BCOR, BLVRB, BMPR2, BRI3BP, BRWD1, CALR, CAMKMT, CAP1, CAPNS1, CAPRIN1, CARD11, CARD8,
CARS1, CASP8AP2, CAVIN1, CBFA2T2, CBFA2T3, CBX5, CCNL2, CCT6A, CCT7, CD46, CD81, CDC14A, CDC42BPA, CELF2, CEP192, CEP85L, CFLAR, CHCHD3, CHD4, CHD8, CHML, CLASP2, CLIP2, CLSTN1, CMIP,
CNNM2, CNTNAP2, COASY, COPA, CREB3L2, CREB5, CRKL, CSNK2A2, CTDSPL2, CTSH, CUL1, DCP2, DDB2, DDHD1, DDIT4, DDX17, DDX54, DDX56, DENND5A, DIAPH1, DLG5, DLGAP3, DNA2, DNAJB6, DNAJC5,
DNAJC6, DNAJC7, DOCK11, DRC8, DSCAM, DSG2, DTNBP1, ECM1, ECPAS, EEF1D, EIF2AK1, EIF3J, EIF3M, EIF4EBP1, EIF4G1, EIF4G2, EIF4G3, ELOF1, EMP3, ENO1, ENPP3, EPB41L2, ERC2, ERGIC1, ERI3,
ESYT1, ESYT2, ETV6, EVI5, FASTKD1, FAU, FBH1, FBXW11, FBXW7, FCHSD2, FLNA, FOXK2, FOXO3, FRRS1, FRYL, FUCA2, GAB2, GALNT2, GAPDH, GATA1, GATD1, GCLM, GEN1, GFOD2, GFPT1,
GGA3, GINS4, GLG1, GLUL, GNAQ, GNB1, GOLGB1, GPATCH4, GPD2, GRAP2, GRB2, H3-3B, HADHA, HBG2, HDAC8, HDLBP, HELZ, HIC2, HIP1, HMGA1, HMGN1, HNRNPA2B1, HNRNPD, HNRNPF, HNRNPU,
HOOK2, HOOK3, HP1BP3, HS3ST3A1, HSP90AA1, HSP90AB1, HSPA5, HSPA8, HSPD1, ICE1, IFNAR1, IGF2BP1, IGF2BP2, IGF2BP3, IMMT, IPO7, IQGAP1, ITGA5, KAT6A, KATNA1, KCNK5, KDM1A, KDM4B, KDM5A, KDM5B,
KHDRBS1, KHSRP, KIF13B, KIF1B, KIF21A, KIZ, KLHL22, KMT2A, KNOP1, KPNB1, KRT8, LARP1, LASP1, LCORL, LDLRAD3, LIN28B, LMNA, LNPEP, LOC112694756, LRP12, LRRFIP1, LSM4, LUC7L3, LYRM4, MACC1,
MACF1, MAPK1, MBD5, MBOAT7, MCAM, MCM4, MDM4, MECP2, MED13L, MESD, METTL8, MITF, MON2, MORF4L2, MPRIP, MRPL13, MTHFR, MTX2, MYO18B, MZT2B, NACC1, NAMPT, NARS2, NASP, NAV1,
NCBP1, NCOA4, NDUFS6, NDUFV1, NEDD4, NFAT5, NFE2L2, NFIA, NIBAN1, NIPBL, NLN, NOLC1, NPLOC4, NR3C1, NSD1, NT5C2, NUCB2, NUCKS1, NUMB, NUP210, OGDH, ORAI2, OSBPL6, P4HB, PABPC1,
PAICS, PCED1B, PCGF3, PCGF5, PDS5A, PDXDC1, PFDN2, PGK1, PHACTR4, PHB1, PHC3, PIK3R4, PIP5K1B, PITX1, PLCL1, PLEC, PLOD1, PNISR, POLH, POTEF, PPIG, PPIL2, PPP1R9B, PRDM15, PREPL,
PRKCSH, PRKD2, PRKD3, PRMT7, PRRC2C, PSMD8, PTBP2, PTBP3, PTPN1, PTPN7, PTPRC, QSER1, R3HDM1, RAB7A, RAI14, RALY, RANBP10, RANBP9, RAP1B, RAPGEF2, RBM39, RBM6, RDX, REEP3, RERE,
REXO1, RHOBTB3, RNF168, RNF213, RPL12, RPL13A, RPL14, RPL15, RPL19, RPL22, RPL23, RPL23A, RPL27A, RPL28, RPL30, RPL31, RPL34, RPL36A, RPL6, RPL7A, RPL7L1, RPL8, RPLP2, RPS11, RPS12,
RPS19, RPS2, RPS20, RPS27A, RPS28, RPS5, RRP7A, RTN4, RYR1, SAMSN1, SATB2, SCN9A, SDF4, SEC11A, SEC16A, SEC24D, SEC61A1, SEL1L3, SELENOF, SEPTIN9, SERBP1, SERINC5, SERPINB6, SETD2, SETD5,
SETDB1, SETX, SF3A3, SFPQ, SIPA1L1, SIPA1L3, SKI, SLC16A1, SLC20A1, SLC25A1, SLC25A12, SLC25A2, SLC25A33, SLC2A3, SLC31A1, SLC35D4, SLC35E2B, SLC38A1, SLC38A9, SLC6A6, SLF2, SMARCA4, SMARCAD1, SMC1A, SMC4,
SMIM14, SMYD3, SND1, SOAT1, SON, SORCS1, SOS1, SOX6, SREBF1, SRMS, SRP54, SRRM2, SRSF10, SSR1, SSR3, ST6GAL1, ST7L, STAT2, STAT6, STK38, STK40, STMN1, SUPT16H, SYAP1, SZRD1,
TACC1, TAGLN2, TAPBP, TAX1BP1, TBC1D23, TBCD, TCF12, TCF25, TERF1, TET1, TGFBR3, TGOLN2, TIAM2, TIMM17A, TIMM23, TIMP1, TJP1, TLN1, TMC6, TMEM181, TMEM184B, TMOD3, TMSB10, TNFAIP8, TNFRSF8,
TNNT1, TNPO1, TPM4, TPR, TRIM24, TRIM27, TRIM28, TTC28, TTC7B, TUBA1B, TUBB, UBA2, UBAC1, UBL4A, UBP1, UBR2, UBR4, UBTF, UBXN2A, UGGT2, ULK4, URI1, USP32, USP49, UTP20,
UTRN, VAPA, VDAC3, VIM, VTA1, WASF2, WDR4, WWOX, XPNPEP3, XPO5, YARS1, YES1, YWHAQ, ZBTB38, ZBTB7A, ZC3H18, ZC3H7B, ZDHHC14, ZDHHC3, ZFAND3, ZFP36L2, ZMYND8, ZNF398, ZNF627, ZNF83
